# MCF7 AMG-900 100NM 24H

Organism: Homo sapiens
Source: Enrichr library Sciplex Drug Perturbation Signatures 2025
Set type: genes differentially expressed after treatment with a drug or compound
Resource: https://jaspar.elixir.no/

Up-regulated or higher (499):
AAGAB ABAT ABCA12 ABCC1 ABCC3 ABLIM1 ACBD6 ACER2 ACVR1 ADGRG6 ADNP AFF1 AFF4 AK8 AKAP13 ANAPC10 ANK3 ANKRD18A ANXA2 ANXA4 AOPEP APP APPBP2 AREL1 ARF1
ARFGEF3 ARHGAP12 ARID3A ARID5B ARIH1 ARL15 ASCC3 ASTN2 ATAD3B ATG5 ATP5PF ATP6V0B ATP8B1 ATXN7 ATXN7L1 B4GALT1 BABAM2 BAZ2B BBLN BCAS3 BCL2L1 BPTF BRD4 BTBD9 CA2
CADM1 CALCR CAMK1D CAPN8 CASK CASZ1 CCDC125 CCND1 CD24 CDH15 CDIPT CDK13 CDPF1 CELF1 CEMIP2 CFDP1 CHPF CLASP2 CLDN3 CLDN4 CLEC16A CLIC4 CMBL CMIP CNKSR3
CNNM2 CNNM4 CNOT6L COBL COL4A5 COL5A1 COMMD1 COX8A CPLANE1 CPT1A CREBBP CRYL1 CSNK1A1 CSNK1E CSTPP1 CUL3 CYFIP2 CYRIB DAAM1 DCAF5 DCTN1 DDB2 DENND1A DENND2C DENND4A
DICER1 DIS3L2 DLG5 DLGAP4 DMWD DNAAF9 DOC2A DOK7 DROSHA DSCAM DSPP DTNA DYNC1H1 ECHDC2 EEF1D EEIG1 EIF2S2 EIF4G3 ELAPOR1 EMB ENOSF1 ENSA EPB41L5 ERBB3 ERC2
ERCC1 ERGIC1 ERRFI1 ESF1 ETFA EXOC2 EZR FA2H FAF2 FAM107B FAM174B FBXL20 FBXO11 FBXO22 FDXR FGD4 FLNA FMN1 FMNL2 FOS FOSL1 FOXK1 FOXO1 FRMD5 FRS2
FUT8 FZR1 GALNT10 GBE1 GDF15 GMDS GMPS GNA14 GNAQ GOLGA4 GPATCH2L GPHN GPRC5A GSN GSPT1 GSTZ1 GULP1 HECTD4 HECW2 HELZ HIBADH HIF1A HIP1 HLA-E HM13
HNRNPC HNRNPF HOMER2 HSPA4 ICA1 IGF1R IGSF1 IKBIP IMPDH2 INPP4B INSR INTS1 INTS8 IRS1 ITGA2 ITGB5 ITPKC JAK2 JMJD1C JUP KANSL1L KAZN KCNJ3 KCNK6 KDM4B
KDM5B KIAA1191 KIAA1217 KIAA1328 KIF13A KLHDC3 KMT2C KRT18 KRT8 KRT80 KYNU LATS2 LDAF1 LGALS3 LITAF LMNA LOC102724023 LONRF2 LPGAT1 LPP LRATD2 LRP10 LRP1B LURAP1L MACC1
MACF1 MAGED1 MAML3 MAN1A2 MAN2A1 MAP3K1 MAP3K14 MAPK6 MARCHF5 MAST4 MB21D2 MBNL1 MBOAT7 MCC MCM9 MDM2 MED13L METRN METRNL METTL15 MGLL MICAL3 MIDEAS MNAT1 MPP2
MREG MRPL30 MRRF MRTFA MTPN MYH14 MYH9 MYL12A MYL12B MYO1E MYO6 NAV1 NBDY NDUFAF6 NDUFS8 NEBL NECTIN2 NEDD9 NEMP1 NEO1 NFATC2 NFX1 NHS NIBAN2 NINJ1
NOCT NRAS NRP1 NSMCE2 OCLN OGFOD3 OSBPL10 PABPC1 PACSIN2 PAPSS2 PARD6B PATJ PAWR PCNX1 PCNX4 PDCD6IP PEX14 PFKFB3 PGR PHF21A PICALM PIP5K1A PKM PKP4 PLEKHB2
PLEKHM2 PLXNB2 PNKD PNKP PPM1D PPP1R13B PPP2R2C PRAG1 PRKAA1 PRKCH PRKX PRRC2C PTPRE PTPRG PTPRN2 PUM1 R3HDM1 RAB10 RAB31 RAB7A RALGDS RAP1GDS1 RASGRP1 RBCK1 RBMS1
RC3H1 REV3L RFX7 RHOD RHPN2 RNFT2 RPL10A RPL12 RPL13A RPL15 RPL18A RPL21 RPL23A RPL30 RPL37 RPL7A RPLP0 RPLP2 RPRD1A RPS11 RPS15 RPS19 RPS2 RPS20 RPS21
RPS27 RPS27L RPS29 RPS3 RPS5 RPS6 RPS6KA3 RPS9 RRM2B RUNX1 RUNX2 RYBP S100A11 S100A14 SAMD12 SCCPDH SCD5 SEC22A SEMA3B SEMA3C SEMA4B SENP5 SENP6 SEPTIN9 SERINC5
SETD5 SEZ6L2 SFTPA2 SGMS1 SH3D19 SH3KBP1 SHANK2 SHLD2 SIL1 SLC20A2 SLC25A3 SLC25A33 SLC26A2 SLC27A4 SLC43A2 SLC44A1 SLC6A4 SLC75A1 SMAD3 SMIM14 SND1 SNTB2 SOX12 SPATA18 SPIRE1
SPOPL SPPL2A SPRED2 SPTSSB SRGAP1 SRSF4 ST7L STK24 STOM STRN3 STX8 STXBP1 STYXL1 SULF2 SYCP2 SYT12 SYTL2 TBC1D22A TBC1D5 TBK1 TBX2 TEAD1 TFF1 THOC7 THSD4
TIGAR TIMP3 TIPARP TJP1 TLK2 TMED10 TMEM120B TMEM131 TMEM144 TMEM164 TMSB10 TNPO3 TNRC6B TOB1 TPM4 TRAPPC9 TRIM27 TRPS1 TSEN2 TSG101 TSPAN15 TTC1 TTC6 UBAC2 UBAP2
UBE2E2 UBE2H UBE2Q2 UBE2R2 UBE3A UBE3D UGDH UNK USP15 USP25 VASP VAV2 VCL VEZT VMP1 VWA8 WDFY3 WDPCP WDR26 WDR45 WDR59 WDR6 WEE1 XBP1 XIAP
XPC XRN2 YME1L1 YWHAQ YWHAZ ZBTB1 ZBTB11 ZBTB46 ZDHHC17 ZFAND6 ZFC3H1 ZFP64 ZMAT3 ZMYM2 ZMYND8 ZNF217 ZNF280D ZNF33A ZNF41 ZNF592 ZNF609 ZNF839 ZNRF1 ZSWIM6

Down-regulated or lower (499):
P4HB, OPA3, CLPTM1, VPS53, NUP98, TPM3, G3BP2, BRWD1, USP1, MRPS18B, SERINC1, SUZ12, DHDDS, THADA, TUBD1, VIRMA, MCM10, TMCC1, CYB561, ANKLE2, TPX2, IQGAP1, PANK3, PLXDC2, SDK1,
FANCI, UBN2, TLK1, TAOK1, MCM7, USP48, SPOP, SF3B3, ZFHX3, DFFA, YWHAE, SFMBT2, MRM2, RBPMS, WDHD1, ZZZ3, WASHC5, DHRS7B, ZFP36L1, CLSPN, CYP20A1, TMX1, WIPF2, MZT2A, HERC6,
ZER1, SREBF1, HOOK2, TIAL1, ARHGAP35, TRIM37, ADCY1, REV1, UBXN4, ARID1A, RPS12, ZNF652, HERC2, TMEM65, HS6ST3, NCAPD3, TRRAP, MLEC, SMC3, IPO9, LAPTM4B, SLF2, HNRNPAB, BSG, CSPP1,
HDGFL3, SLMAP, EIF3H, PTPRJ, PHIP, DIDO1, FAF1, ATP11B, PRR11, IGSF3, NAA25, NRCAM, RHOBTB3, ABCC5, ADARB1, CEP76, FAM168B, MECOM, UBB, EPN2, ADGRV1, REST, HUWE1, LMAN2, TMPO,
EVL, JARID2, TBL1XR1, PFN1, H4C3, PCDH7, PIK3R1, POLK, PTGES2, AFDN, TOP6BL, LLGL2, ZFYVE16, WWC3, EDF1, GSE1, RPS27A, CTNNA3, RABL6, EIF4A3, SMURF1, MAST2, ABCF1, NUMA1, APBB2,
RPL35, GREB1, AGAP1, MPHOSPH9, NMRAL1, FARP2, TRIO, BRIP1, BIRC6, LCORL, MALRD1, PAFAH1B1, MELK, NCOA7, GNPDA1, NUCKS1, PPIL2, HDLBP, CUX1, THOC2, RRM1, SCUBE2, CHD8, SQLE, ZNF431,
NR2C2, PLCG1, CCDC14, DIAPH3, TANC2, KIF11, NRIP1, CCDC170, TAF4, IFI6, AGR2, RNGTT, STAU1, TENT2, SLC6A14, CDT1, EZH2, NHP2, DDI2, PLOD2, XPO1, SEC24C, PTPRK, NUDC, GFRA1,
SETX, RAD51B, PI4KA, RPN1, ITPRID2, RGS12, TP53BP1, SMG5, TRIM25, DNMT1, TUBB, FANCD2, CLDN7, RPRD2, PARD3, SLC39A6, CENPK, TUBB4B, VCP, LGALS3BP, AREG, NSD3, CIZ1, LARGE1, PNN,
PPP2R5E, UBR4, ANKRD26, ECT2, ASH1L, RFWD3, SFSWAP, TUBA1B, SLC38A10, PRIM2, POTEF, ZRANB3, DNAJC1, PTPN4, DEPDC1B, NBEA, PRMT2, BMPR1A, CTNNA1, DDX42, CENPE, PBX3, CDK5RAP2, PPP6R3, ATAD2,
XRCC5, ACACA, TET3, DCDC2, CDC5L, ATP13A3, NR2F2, SLC24A3, SCAF11, TAF3, GRSF1, HSPA8, TRIM33, ISOC1, KIAA1671, TTF2, CCSER1, PITPNC1, NSD2, SLC41A2, PMEPA1, ALCAM, TK1, NOL11, SKA2,
NAP1L1, DDX5, PDXK, HACD3, RANBP17, ANLN, CHD4, GRHL2, COX6C, CALR, H2AZ1, NPNT, TGFB2, PPP1R12A, ROCK2, KPNB1, TRIM28, MPG, PTCD3, PPIB, TMEM178B, NCOA6, PDZRN3, MTDH, RIGI,
TBC1D9, NPDC1, EPCAM, USP32, FOXK2, NR6A1, MBTPS1, COX7A2, WWOX, DENND1B, PRDM2, ZNF638, VAV3, KIF20B, PACS1, MAPK9, EIF4B, MAP3K20, FTO, SCLT1, NUP153, SMCHD1, DEK, AGO3, DPY19L4,
SUMF1, CASP8AP2, KDM3B, ZNF148, TGOLN2, TPBG, AKAP11, AGO2, CBX5, CORO1B, PSPC1, ARHGAP10, TRIM24, IMMP2L, TOP2A, PTBP2, BMP7, MYL6, LRIF1, SYNE2, SLC16A6, CANX, FANCA, ANKS1B, ADAMTS19,
ASXL1, DHTKD1, MYBL1, ADCY9, RPL6, RNASE1, MED13, FHIT, MORF4L1, UBA6, VTA1, ATP5F1B, POLR1A, ESR1, WWC1, UBC, CPA6, HSP90AA1, TAPBP, MACROH2A1, NCOA2, BRI3BP, STAT1, GATA3, NF2,
PRKDC, PRDX4, HIVEP3, STIL, PLEKHF2, DNMBP, RBM39, APOD, SPECC1, ATP9A, DDOST, CTNND2, ZBTB7A, PRDX2, FAM120A, GEMIN5, PCNT, RMND1, ZBTB35, CKAP5, SERPINA2, SLC38A1, SRRM1, CCT5, THRAP3,
PIP4K2A, ECHS1, SLC9A7, ARHGAP11B, EIF5, IPO7, UPF2, KIF23, DENR, HS6ST1, FAM234A, TENM3, RSBN1, SAP130, PSMB1, NUFIP2, USP39, VANGL1, SRRM2, PDS5A, SVIL, NIPAL2, CTBP2, MACROD2, EIF3G,
DGKD, EPHA4, ACBD5, FBP1, BCAS4, CSDE1, RAPGEF1, ABCB9, NRG3, NECAB1, SLC25A1, PBX1, PTPN1, AKAP9, KMT2E, ATP5MJ, BRCA2, TMTC2, CHURC1, BCAS1, HMCN1, LSM14A, ANKRD11, TFAP2C, NUP107,
LOC112694756, TRAP1, ASPM, MKI67, HSPB1, SURF4, LMNB1, NUDCD3, SLC12A2, TCF7L2, RCOR1, KARS1, NKTR, FAM133B, KITLG, RBL1, ASF1B, TMEM64, LETMD1, DIAPH1, HS3ST3A1, ENO1, DHCR7, KMT2A, ZNF124,
COPE, KHDRBS1, FUCA2, RPLP1, TUT7, NUP54, FANCL, DNAJA1, ADAR, HIPK1, PRPF3, SRSF10, VPS72, PPDPF, CDCA5, SMARCA4, ERBB4, SF3B2, UBR2, ST8SIA4, RAD21, ACSL3, PDIA6, TACC3, ZNF566,
BRCA1, TMEM150C, GAN, DDAH1, BDP1, VPS35, RB1CC1, CLTC, KDELR2, POLA2, KIF4A, QKI, N4BP3, ARID2, UBR5, AP2M1, NCOA1, PHACTR4, NCAM2, CSE1L, NPM1, UBAP2L, STARD13, MGST1
